Set: PHF7
Species: Homo sapiens
Database: Harmonizome dataset CM4AI KOLF21J CRISPRi Gene Perturbation Atlas
Description: PHD finger protein 7. Spermatogenesis is a complex process regulated by extracellular and intracellular factors as well as cellular interactions among interstitial cells of the testis, Sertoli cells, and germ cells. This gene is expressed in the testis in Sertoli cells but not germ cells. The protein encoded by this gene contains plant homeodomain (PHD) finger domains, also known as leukemia associated protein (LAP) domains, believed to be involved in transcriptional regulation. The protein, which localizes to the nucleus of transfected cells, has been implicated in the transcriptional regulation of spermatogenesis. Alternate splicing results in multiple transcript variants of this gene. [provided by RefSeq, May 2013] (NCBI Entrez Gene Database, 51533)
Set type: gene perturbation
Association: gene-gene perturbation associations by differential expression of gene A following perturbation of gene B
Measurement: gene expression by RNA-seq

Increased expression (219):
MAGEB3, NXPH4, OR2AG1, LMO1, FFAR4, ASB10, GABRA4, SPINT3, SERF1B, TXNDC8, ENTHD1, UCN, MTNR1B, OAS3, ATP13A5, FOXQ1, MYBPHL, LRRD1, C7orf25, FGF21, ANKRD34A, ADGB, TDRD6, SPAG8, LEP,
SGCA, RNASE9, NR2F2, WFDC13, CD22, ZC2HC1B, TMEM132C, SLC22A6, CHRNB3, F9, C8orf74, DLL4, HLA-DRB5, TRPC5OS, MYO1G, OR4D9, LDHC, CD34, COXFA4L3, CBLIF, LBHD2, HTD2, SELP, ERVW-1, ELFN2,
ZNF728, OPRM1, DIPK2B, DNAAF6, CFAP73, DRC5, SPATA31F1, PNMA6F, PPIAL4H, WASL-DT, CPNE8-AS1, ANKRD42-DT, LOC124903372, LTB4R2, APOBEC3H, TREX2, ESR1, MIA, TLR4, IL6, ZNF575, GAST, DAO, AMBP, SPDYC,
S100B, MS4A13, ASB9, ASB5, SRPK3, LY6K, DYNAP, LTK, LTF, FGFBP1, PYDC1, PITX3, AQP4, ZP1, TREH, CBX8, HUS1B, C2CD4A, ESAM, LMOD2, SCGB1A1, IL1B, IGF2, CHRNA1, PTPN22,
HS3ST6, CYP4F22, GAL3ST2, SPATA31A1, CPSF4L, OXGR1, CDHR5, ERICH3, LCN1, ARHGAP20, KLF2, RSAD2, SPZ1, EMX2, WFDC8, NTSR2, ECM1, PRSS37, SLX1B, MOG, ALDH3A1, LPO, NLRP6, C1orf105, OPALIN,
GPD1, NPC1L1, AMPD1, TMEM52B, PTCRA, DLX2, CXCR5, OR4D2, LY96, RBM24, ALOX15B, PLGLB2, ANKRD55, WFDC10A, CLEC9A, CD80, APOL6, CRTAM, OR52N2, PDE6A, EBF3, FOXJ1, PIGBOS1, CERS5, BEAN1,
PSMB4, TNFSF13, STAB1, ITIH4, MMRN2, MARCHF10, NANOS1, SCAF8, GATB, JOSD1, NAGA, RXRB, HHIP, ARHGAP19, NRIP3, OGA, CXXC4, SETD4, CD83, ARHGEF37, CACNG2, NAP1L5, SLC10A4, UNC5B, ZNF528,
HROB, DPY19L4, MOB3A, CTSZ, SLC25A27, FAM43B, SLX4, NUS1, QTMAN, C6orf89, GNAZ, THADA, ERRFI1, RETSAT, TCFL5, PIWIL4, TRIM9, CCDC174, PDGFRL, CYB5R5, MAPKAP1, GPX8, CAMLG, PGAP3, KIAA0408,
GLOD4, LCK, TNPO3, PARP14, PLPBP, ARL15, BOK, PROS1, CTU1, VDR, PAQR3, PCSK4, ZNF700, SIPA1L2, SRPK2, CTRL, STAM, FANCB, MOGAT1

Decreased expression (123):
- CATSPERT (catsper channel auxiliary subunit tau)
- RNASEL (ribonuclease L)
- AZU1 (azurocidin 1)
- TMEM278 (transmembrane protein 278)
- HEY1 (hes related family bHLH transcription factor with YRPW motif 1)
- TMEM150B (transmembrane protein 150B)
- GPRC5A (G protein-coupled receptor class C group 5 member A)
- ANGPTL6 (angiopoietin like 6)
- AMDHD1 (amidohydrolase domain containing 1)
- DAND5 (DAN domain BMP antagonist family member 5)
- LRRC38 (leucine rich repeat containing 38)
- CYP4Z1 (cytochrome P450 family 4 subfamily Z member 1)
- PCDHGB1 (protocadherin gamma subfamily B, 1)
- GATA2 (GATA binding protein 2)
- CSAG3 (CSAG family member 3)
- TEX12 (testis expressed 12)
- POTEJ (POTE ankyrin domain family member J)
- GADL1 (GAD like acidic amino acid decarboxylase 1)
- C2orf80 (chromosome 2 open reading frame 80)
- LCN15 (lipocalin 15)
- PAX5 (paired box 5)
- ZNF491 (zinc finger protein 491)
- HLA-DPA1 (major histocompatibility complex, class II, DP alpha 1)
- TMC2 (transmembrane channel like 2)
- CARD18 (caspase recruitment domain family member 18)
- CHADL (chondroadherin like)
- PIGZ (phosphatidylinositol glycan anchor biosynthesis class Z (Gwada blood group))
- PCDHA1 (protocadherin alpha 1)
- RASGRF1 (Ras protein specific guanine nucleotide releasing factor 1)
- NPIPB9 (nuclear pore complex interacting protein family member B9)
- SLA2 (Src like adaptor 2)
- CLIC5 (CLIC family member 5)
- RIIAD1 (regulatory subunit of type II PKA R-subunit domain containing 1)
- ODAPH (odontogenesis associated phosphoprotein)
- LYL1 (LYL1 basic helix-loop-helix family member)
- CFAP276 (cilia and flagella associated protein 276)
- NPM2 (nucleophosmin/nucleoplasmin 2)
- H4C12 (H4 clustered histone 12)
- SLC25A31 (solute carrier family 25 member 31)
- NPIPB12 (nuclear pore complex interacting protein family member B12)
- SIDT1 (SID1 transmembrane family member 1)
- GOLGA8H (golgin A8 family member H)
- SLC6A13 (solute carrier family 6 member 13)
- C6orf163 (chromosome 6 open reading frame 163)
- STYXL2 (serine/threonine/tyrosine interacting like 2)
- HCRT (hypocretin neuropeptide precursor)
- GRAP (GRB2 related adaptor protein)
- EOLA1 (endothelium and lymphocyte associated ASCH domain 1)
- GBA1 (glucosylceramidase beta 1)
- H1-1 (H1.1 linker histone, cluster member)
- DHRS11 (dehydrogenase/reductase 11)
- GPC3 (glypican 3)
- SPTLC3 (serine palmitoyltransferase long chain base subunit 3)
- PPP6C (protein phosphatase 6 catalytic subunit)
- TRPC5 (transient receptor potential cation channel subfamily C member 5)
- EXD1 (exonuclease 3'-5' domain containing 1)
- TCF15 (transcription factor 15)
- H3C4 (H3 clustered histone 4)
- BID (BH3 interacting domain death agonist)
- MRPS23 (mitochondrial ribosomal protein S23)
- ZNF518B (zinc finger protein 518B)
- TOX2 (TOX high mobility group box family member 2)
- DHRS2 (dehydrogenase/reductase 2)
- PPM1G (protein phosphatase, Mg2+/Mn2+ dependent 1G)
- RNF145 (ring finger protein 145)
- CHPF2 (chondroitin polymerizing factor 2)
- CCP110 (centriolar coiled-coil protein 110)
- CLSTN3 (calsyntenin 3)
- ZFAND4 (zinc finger AN1-type containing 4)
- MAP1LC3B2 (microtubule associated protein 1 light chain 3 beta 2)
- ZNF300 (zinc finger protein 300)
- IMP3 (IMP U3 small nucleolar ribonucleoprotein 3)
- PGAP4 (post-GPI attachment to proteins GalNAc transferase 4)
- C1QTNF7 (C1q and TNF related 7)
- GPRASP1 (G protein-coupled receptor associated sorting protein 1)
- MAFA (MAF bZIP transcription factor A)
- NPTX1 (neuronal pentraxin 1)
- ZNF319 (zinc finger protein 319)
- PWP2 (PWP2 small subunit processome component)
- MB21D2 (Mab-21 domain containing 2)
- MACO1 (macoilin 1)
- PIM2 (Pim-2 proto-oncogene, serine/threonine kinase)
- HS3ST3B1 (heparan sulfate-glucosamine 3-sulfotransferase 3B1)
- IDUA (alpha-L-iduronidase)
- USP37 (ubiquitin specific peptidase 37)
- ACTN3 (actinin alpha 3)
- RNPEPL1 (arginyl aminopeptidase like 1)
- SEL1L3 (SEL1L family member 3)
- ZMAT2 (zinc finger matrin-type 2)
- BRICD5 (BRICHOS domain containing 5)
- ANGPT2 (angiopoietin 2)
- PXMP4 (peroxisomal membrane protein 4)
- MBOAT7 (membrane bound acylglycerophosphatidylinositol O-acyltransferase MBOAT7)
- UBAP1 (ubiquitin associated protein 1)
- ZBTB1 (zinc finger and BTB domain containing 1)
- TFEB (transcription factor EB)
- SALL1 (spalt like transcription factor 1)
- FAM171B (family with sequence similarity 171 member B)
- RHBDD1 (rhomboid domain containing 1)
- VCPIP1 (valosin containing protein interacting protein 1)
- LY6E (lymphocyte antigen 6 family member E)
- OAF (out at first homolog)
- LRRC8B (leucine rich repeat containing 8 VRAC subunit B)
- PTPRB (protein tyrosine phosphatase receptor type B)
- GLRX3 (glutaredoxin 3)
- ACOT7 (acyl-CoA thioesterase 7)
- SYNE2 (spectrin repeat containing nuclear envelope protein 2)
- HOGA1 (4-hydroxy-2-oxoglutarate aldolase 1)
- TM7SF2 (transmembrane 7 superfamily member 2)
- SMG9 (SMG9 nonsense mediated mRNA decay factor)
- SGO2 (shugoshin 2)
- AHR (aryl hydrocarbon receptor)
- RBP7 (retinol binding protein 7)
- SP8 (Sp8 transcription factor)
- AARD (alanine and arginine rich domain containing protein)
- MARVELD2 (MARVEL domain containing 2)
- ZBTB22 (zinc finger and BTB domain containing 22)
- TRMT1 (tRNA methyltransferase 1)
- BLACAT1 (BLACAT1 overlapping LEMD1 locus)
- LOXL1 (lysyl oxidase like 1)
- HDGFL2 (HDGF like 2)
- EFCAB10 (EF-hand calcium binding domain 10)
- PLEKHN1 (pleckstrin homology domain containing N1)
